Organism: Homo sapiens
Source: Enrichr library LINCS L1000 Chem Pert
Set type: genes differentially expressed after treatment with a drug or compound
Resource: https://clue.io/

Up-regulated or higher (81):
COPS7B CTRL DNAJC16 OXCT1 NRTN PGAM1 SNHG32 MOG IL6ST TANC2 NFATC4 ATP5PO ALOX5AP PLPBP YME1L1 ABCB6 COPS8 FERMT2 C2orf68 TALDO1 NPR1 SYK PDE4DIP PRNP C2CD5
NCR1 ANKRD2 LAMP2 TIPARP CHD8 XIST ITGA2 ZSWIM1 FBXL6 ZSCAN5A MAP2K2 ZSCAN2 GNRHR ITCH CD7 CTNNA1 CALM1 KRT8P12 CHIC2 KCNK7 AAGAB OR10J1 TBC1D1 HK2 KDM3A
C6orf62 ORC1 CUL5 ZSCAN18 CD40 CDC14A AFF1 CCDC30 SOS2 TAF1A ZWINT PRKG1 PTPN21 P2RY13 LOC100508797 HSPA13 F3 KATNA1 PRCP CACNA1I FRS2 DNAJA2 INTS9 ZWILCH ALDH7A1
NRSN2 C11orf71 MYCBP2 CDKN2A CAPN10 PPP6R1

Down-regulated or lower (106):
ABAT ABCC6 ABCC8 ACSL5 ACTB ADAMTS2 ADCK2 ADCY2 ADH5 ADRA1A AGRN AHNAK AKT1 AKTIP ALDH18A1 AP1M2 API5 ARFGAP1 ARHGAP1 ARHGAP15 ARHGAP29 ARHGAP33 ARHGAP35 ARID4A ARMC9
ARPP19 ASMT ASXL2 ATOX1 ATP6V1D ATP6V1E1 B4GALT7 BNC2 CCL11 CD36 CD40 CD86 CD8A CDC23 CDKN2D CENPC CIAPIN1 CIZ1 CNPPD1 CREB1 CRHR2 CTRB2 DCAF11 DKFZP434A062 DKK3
DOCK9 EBAG9 EGR1 EHMT1 EMC7 EML3 FN1 FOXD2 GDI2 GPRASP3 GSTZ1 GYG2 HBB HCN2 HES1 HFE HOXA11 IGFBP1 IL16 INTS3 ISYNA1 MNAT1 MYO10 N4BP2L2-IT2 NET1
NOLC1 NREP NRG1 NUDT21 PLA2G15 POU5F1P4 PPARG PPID PPP2R5D PRKCI PRR5 PRY PSMA7 PUF60 PXN SLC25A5 SMNDC1 SNHG20 SOX11 SZRD1 THAP11 TSEN2 XBP1 ZNF783 ZNF79
ZNF839 ZNHIT2 ZNHIT6 ZPBP ZSCAN12 ZYX

Gene list: CPC004 HCC515 24H-sib 1893-10.0
